Set: Diazepam-710 mg/kg in CMC-Rat-Kidney-3d
Species: Rattus norvegicus
Database: Enrichr library DrugMatrix
Set type: genes differentially expressed in rat or human cells and tissues after a compound
Resource: https://ntp.niehs.nih.gov/drugmatrix/

Up-regulated or higher (314):
Glb1, Kiaa1191, Txn1, Prpsap2, Olfml1, Slc27a2, Pef1, Pole4, Apoo, Eif4a1, G6pc1, Amacr, Ndufa10l1, Snrnp27, Cideb, Tmem256, Selenbp1, Ctsd, Tubb4b, Atp5mc1, Slc25a45, Zfp330, C18h18orf32, Ugp2, Sod1,
Timm17a, Bckdhb, Rnf181, Banf1, Stmp1, Ube2f, Cryab, Rps11, Rida, Aph1a, Glmp, Podxl, Uso1, Tmem205, Gchfr, Cyp2e1, Uxt, Junb, Add3, Arid2, Ndufs7, Hprt1, Tmem50b, Mgst1, Pck1,
Tmlhe, Thada, Creg1, UGT1A6, Epcam, S100a16, Nr1h4, Ndufa3, Copg1, Secisbp2l, Ciapin1, Slc25a10, Me1, Pyroxd2, Nipsnap1, Nus1, Atp6v1c2, Akr1b15, Ddx6, Sdhd, Emc2, Mrps35, Pgrmc1, Egr1, Rnf5,
Tst, Nme3, Pold4, Spcs3, Cyp2c6, Macrod1, Selenop, Fos, Nnt, Eif2s1, Abcc4, Decr1, Brd2, Cyp4a8, Klk1b3, Cmc1, Hmox1, Ldhd, Slc38a3, Dnaja2, Depp1, Aadat, Dusp2, Slc22a18, Jun,
Ssr2, Sod2, Elovl1, S100b, Ndrg1, Gsta2, Ldhb, Pgap6, Ugt2b7, Lyplal1, Tmem176a, Ptgr1, Sdhb, Dst, Sar1b, Gstm1, Gsta3, Kmo, Atp5mc2, Slc6a18, Abcb6, Dusp5, RGD1561181, Nudt16l1, Plpbp, Cpq,
Ndel1, Rarres2, Hddc3, Slc22a12, Hibadh, Glyatl2, Gadd45a, Mcrip2, Dcxr, Mcee, Manba, Acaa2, Bdh2, Uap1l1, Cyp51, G6pd, Fn3k, Ezr, Tsku, Prdx1, Ugdh, Slc7a9, Phb2, Aldh6a1, Pbld1,
Gstp1, Ren, Snx3, RGD1564906, Nptxr, Ethe1, Upb1, Pdia3, Araf, Maf1, L3hypdh, Atp5f1c, Gnptg, Gdi2, Msmo1, Sat2, Rnasek, Cops4, Lrpap1, Cltc, Psma4, Glod5, Crym, Gstt3, Folr1,
Gtf2h5, Slc7a12, Cox7b, Gldc, Pfdn5, Sc5d, Ier2, Hspa8, Perp, Sostdc1, Atp5po, Col4a5, Pex3, Hspa5, Ehhadh, Sec11a, Hspe1, Crb3, Hand1, Akr1a1, Ubqln1, Chmp5, F3, Stx7, Ephx1,
Cops9, Adtrp, Nap1l4, Larp4b, Zfp36l1, Clcnka, Nit1, Mrpl53, Emc3, G0s2, Kgd4, Zfp36, Taldo1, Calm3, Timm21, Mtarc1, Pxmp2, Dnajc8, Eef1b2, Tmbim6, Gpha2, Rps3a, Puf60, Ranbp1, Acaa1b,
Rpsa, Bcap31, B3GNT1, Wfdc2, Psma1, Palm2akap2, Ces1c, Id3, Hspa4, Abtb2, Gsr, Adhfe1, Atp5f1a, Gclc, Chst10, Atp5f1d, Ctsl, Ak3, Slc13a2, Adh1c, LOC120102456, Btg2, Fh, Adi1, Wdr83os,
Klf15, Mrps18b, Higd2a, Bsg, Nqo1, Txnip, Id1, Tmem147, Rps17, Fah, Slc48a1, Rab5if, Sert1, Cox14, Rhoc, Prodh2, Ndufaf8, Bola3, Rrp7a, Cubn, Comt, Fth1, Ddit4l, Srsf5, Swi5,
Arl1, Mag, Mrpl30, Echs1, Gdf15, Akr7a3, Prps1, Tfrc, Thnsl2, Acat1, Akap4, Tln2, Polg2, Smim14, Mrpl43, Tmem14c, Acox1, Plau, Barhl1, Cyb5a, Mrpl15, Bpnt1, Zfx, Pah, Mrps7,
Mrps5, Id2, Grpel1, Ndufb11, Eci3, Pecr, Selenof, Dpys, Tsc22d1, Vps51, Atp6v1a, RGD1565157, Slc25a25

Down-regulated or lower (286):
Abhd17c, Acadl, Acadm, Acadvl, Acsl4, Acta2, Acy1, Ahcy, Aifm1, Alas2, Ankib1, Ankrd10, Ankrd13c, Anpep, Apcs, Apoe, Arl2bp, Arrb2, Aspg, Atp1b3, Atp2b1, Atp6ap2, Atp6v0e2, Atrnl1, Bckdk,
Bkgd, Bri3, C13h1orf115, C1qc, C5h1orf210, Calb1, Calm2, Cavin3, Ccn2, Cd74, Cdc50a, Cdkn2c, Cdo1, Cdv3l1, Cela1, Chchd3, Churc1, Cltrn, Cmtr1, Cndp1, Coa5, Col4a1, Col6a3, Cope, Coq8b,
Cotl1, Cox10, Crtap, Cryz, Ctbp1, Ctsh, Ctss, Cux1-ps1, Cx3cl1, Cxcl10, Cxcl12, Cxxc5, Cycs, Dao, Dapk1, Dars1, Dcn, Defb1, Degs1, Dio1, Dnpep, Dpp4, Dstn, Eef2, Egf,
Ehd1, Eif4g2, Enpep, Ephx2, Eps8, Esd, Etnk1, Fahd1, Fahd2a, Fbln5, Fgf9, Fhl1, Flna, Fmo1, Gatm, Gc, Ggh, Gng13, Golga7, Gpm6a, Gpx3, Grem1, Gsap, Gucy1b2, H1f0,
Haao, Hao2, Hbs1l, Hexa, Hnmt, Hsd11b2, Htra1, Ibsp, Idh3g, Igfbp3, Igfbp5, Igsf11, Irf2bpl, Itgb1, Itm2c, Jtb, Kank1, Kat5, Kcna2, Kifc1, Klf9, Krt7, Lactb2, Ldha, Ldhal1,
Lgals3bp, Lmcd1, LOC100910973, LOC103690178, LOC302085, LOC690109, Lrp2, Ltbp4, Macroh2a1, Map4k3, Mdh2, Mgat4b, Mgp, Micos10, Mogs, Mpc1, Mpdu1, Mpnd, Mrfap1, Mrpl16, Mrpl28, Msrb1, Mtmr11, Myh9, Nat8f3,
Ndufb7, Ndufb8, Nedd4, Nek7, Nf1, Nherf1, Ninj1, Nlgn2, Nme2, Nomo1, Npc2, Nrep, Odc1, Osgin1, Ostf1, Pccb, Pcolce, Pdia4, Pdk2, Pgam1, Pi4ka, Pitpnb, Pklr, Plbd2, Plcg1,
Pmpca, Pnrc2, Popdc2, Ppfia4, Ppfibp1, Prc1, Prkra, Prlr, Proc, Prph, Psat1, Psmc1, Psmd2, Psme1, Psph, Pttg1ip, Qprt, Rac1, Rack1, Rbis, Reck, Retreg1, Retsat, Rfx7, Rhoa,
Rin2, Rnh1, Rnls, Rpl10, Rpl12, Rpl23, Rpl29, Rpl6, Rps19, Rps20, Rps6, Rps8, Rraga, RT1-Da, Sae1, Samm50, Scnm1, Sdc2, Sdcbp, Sec23b, Serping1, Sesn1, Skap2, Slc19a1, Slc22a2,
Slc25a30, Slc37a4, Slc38a2, Slc39a8, Slc3a1, Slco1a1, Smad5, Snx5, Son, Sparc, Spp2, Stmn1, Sub1, Sumo3, Sypl1, Tacr1, Tagln, Tagln2, Tceal9, Tfam, Tff3, Tgm2, Tgoln2, Timm13, Tln1,
Tm9sf1, Tmed10, Tmed2, Tmed7, Tmed9, Tmem167b, Tmem252, Tmem50a, Tmem51, Tnc, Tnfrsf11b, Tns1, Tpcn1, Tpt1, Trak1, Trappc6a, Trim35, Tsc22d3, Tspan3, Tuba1b, Tubb5, Tyrobp, Uba2, Umod, Uqcrc2,
Uqcrh, Urod, Use1, Vdac2, Vim, Washc5, Wdr13, Wsb2, Xpo7, Ywhah, Zfp541
